# BRD-K37991163_-666_A375_6.0_h_10.0_um

Organism: Homo sapiens
Source: Harmonizome dataset LINCS L1000 CMAP Signatures of Differentially Expressed Genes for Small Molecules
Set type: small molecule perturbation
Association: gene-small molecule associations by differential expression of gene following small molecule perturbation
Measurement: gene expression by L1000 assay

Increased expression (42):
1060P11.3, ADD3, C14orf132, CBLB, CILP, CRABP1, DCN, DDIT4, DEPTOR, ETV1, FAIM, FBN1, FHL1, GAGE3, GULP1, H2AC6, HMOX1, IGL, KLF9, MAN1A1, MAOA, NID2, OGT, PAPSS2, PCK2,
PLA2G2A, PLIN2, PLPP3, PTGER4, PTGIS, SCGB1D2, SERPINE2, SESN1, SLC38A2, SPINK1, SQSTM1, SRPX, TFPI, THBS2, TMT1A, TXNIP, ZFP36L2

Decreased expression (29):
- ABCG2 (ATP binding cassette subfamily G member 2 (JR blood group))
- BASP1 (brain abundant membrane attached signal protein 1)
- CCND1 (cyclin D1)
- CDC25A (cell division cycle 25A)
- COPS7A (COP9 signalosome subunit 7A)
- CPVL (carboxypeptidase vitellogenic like)
- ESR1 (estrogen receptor 1)
- FGFR3 (fibroblast growth factor receptor 3)
- FIS1 (fission, mitochondrial 1)
- GRWD1 (glutamate rich WD repeat containing 1)
- GSDME (gasdermin E)
- HSPA1A (heat shock protein family A (Hsp70) member 1A)
- HSPA8 (heat shock protein family A (Hsp70) member 8)
- IER3 (immediate early response 3)
- IGFBP3 (insulin like growth factor binding protein 3)
- MSRB1 (methionine sulfoxide reductase B1)
- NME4 (NME/NM23 nucleoside diphosphate kinase 4)
- NPY1R (neuropeptide Y receptor Y1)
- PALLD (palladin, cytoskeletal associated protein)
- RBP1 (retinol binding protein 1)
- RGS2 (regulator of G protein signaling 2)
- S100A8 (S100 calcium binding protein A8)
- SOX9 (SRY-box transcription factor 9)
- SYT1 (synaptotagmin 1)
- TENT5A (terminal nucleotidyltransferase 5A)
- TWF1 (twinfilin actin binding protein 1)
- UBE3C (ubiquitin protein ligase E3C)
- ZBTB18 (zinc finger and BTB domain containing 18)
- ZYX (zyxin)
